Expression In Cerebrum Of 22 Wk R6/1 HD Mice GSE3621
Mus musculus, Enrichr library HDSigDB Mouse 2021

Study: GSE3621
Set type: gene signatures collected for Huntington's disease research
Resource: https://www.hdinhd.org/

Genes (716):
Gad1, Txndc9, Rin1, Fam131a, Fjx1, Zfpm2, Iqgap2, Slc1a2, Actr1b, Cpne9, Adgrb1, B3gnt2, Kcnj10, Ier5l, Nexn, Dclk3, Syne1, Cck, Il33, Uncx, Ntsr2, Pitpnm3, Rgs16, Stim2, Phactr1,
Npy2r, Nin, Fmc1, Bdnf, Pcp4l1, Stac2, Dmkn, Spata2l, Zmat4, Sh2d5, Ddx46, Stk3, Cd82, Adrb1, Kctd16, Trnau1ap, Bmper, Rgs7bp, Adcy9, Nup98, Slc24a4, Erc2, Qsox1, Stxbp6, Psd,
Oxtr, Klf10, Prkg2, Arf3, Lemd1, Ankrd63, Ifitm2, Egr1, Rxrg, Rasl10a, Pip5kl1, Dlk2, Lin7b, Synpo, Arpp21, Glul, Atp2b2, Chrdl1, Tafa2, Limd2, Fam163a, Optn, Pcp4, Nvl, Ddit4l,
Avp, Stard8, Gadd45gip1, Vwa1, Nrsn1, Psme1, Ece2, Lrrtm1, Neurod6, Pcsk2, Fosb, Elapor1, Insl5, Nr2e1, Camk1g, Cth, Mtch2, Qrfpr, Cyp11a1, Arpp19, Cdkn1a, Ppox, Ptpn5, Ryr1, Rhbdl3,
Cd70, Ifih1, Col9a3, Fst, Dusp1, Cacnb3, Olfm1, Ldb2, Herc6, Tnnt2, Rnf39, Stk32c, Rtp4, Oprk1, Camk2n1, Skap2, Dlg4, Rgs11, Ttyh1, Igf2, Scn4b, Plk5, Rasgrf1, Ppp1r1b, Lynx1,
Ntf3, Faim2, Pgpep1, Lrrc75a, Gpr88, Srd5a3, Tgfbr3, Ano3, Ypel2, Ppp2r5c, Elmo1, Il1rap, Gpr62, Sdk2, Prdm2, Penk, Fgfr3, Myt1, Akap5, Sap30, Amn, Vstm2l, Lhx6, Ripor2, Ehd1,
Gsg1l, Fbxw7, Per1, Rgs13, Htr1a, Apod, Mycbp2, Actn1, Pdyn, Tafa1, Vstm2b, Camkv, Abi3bp, Kcnv1, Pde7b, Nfia, Bex6, Ankrd33b, Lgals2, Nsd1, Cd34, Nfe2l3, Plekhg4, Egr4, Gng11,
Tnnc1, Armcx5, Sfmbt2, Rgs2, Necab2, Tcerg1, Pex5l, Wipf3, Pcdhb3, Hspa1b, Sipa1l1, Tiam2, Myh6, Nmi, Fam163b, Wnt9a, Cast, Col6a1, Nfxl1, Zfpm1, Sst, Extl1, Tmem121b, Sec14l1, Skor1,
Gria3, Ncs1, Kcnip2, Slc17a7, Slc6a11, Shisa7, Srsf6, Trib1, Dusp16, Neurl1b, Rimbp2, Rerg, Trub2, Ak5, Ccni, Klc1, Matn2, Hnrnpr, Sgms2, Serpina9, Syt6, Ifi35, Pop4, Cacna1h, Mgll,
Chst11, Tmem132d, Rhobtb2, Cdc23, Hlf, Junb, Nfya, Polr2a, Frzb, Tmem158, Daam1, Cks1b, Kank2, Chrm1, Gbp11, Tbc1d30, Doc2a, Hs3st4, Srsf7, Ctxn1, Mindy1, Tmc7, Parva, Ccn4, Macrod1,
Rspo1, Etfbkmt, Wnt4, Kcnq5, Dkk3, Th, Osbpl3, Kcnh5, Gpr6, Pdgfd, Pitpnc1, Dlgap3, Armc8, Prkcd, Pou3f1, Mapk4, Mei1, Lpp, Cplx2, Ppp1r1a, Bcl11b, Ccdc82, Kcng1, Prss23, Kcnj9,
Galntl6, Rgs4, Srp9, Slc6a15, Kcnh3, Dpy19l1, Pradc1, Rab40b, Cadm3, Smg1, Serpinb8, Dmp1, Cbln2, Pthlh, Kcnab3, Xkr6, Selenom, Nr4a2, Ovgp1, Stx1a, Caprin2, Acy3, Sox11, Ptgs2, Nptx2,
Lgi2, Pkib, Trim25, Adora2a, Myo3b, Drd1, Ier5, Rasgrf2, Sumf2, Tspo, Lamp5, Npat, Fhdc1, Myl4, Cacna2d3, St18, Xpo4, Cirbp, Socs2, Dgkz, Dio2, Sema7a, Drd2, Tmem44, Myo1b,
Myt1l, Gcnt2, Ppihl, Lingo1, Cidea, Plxnd1, Rorb, Nr4a3, Slc8a2, Fam43a, Mkln1, H2ac4, Hspa1a, Cfap300, Kcnc2, S100b, Cks2, Cpne7, Tspan4, Vim, Pstpip2, Ret, Dagla, Rasl11b, Nptxr,
Tac1, Zmym3, Gjc2, Sema3c, Atad2b, Rilpl1, Capn10, Myrip, Agt, Catsperz, Hrk, Igf1, Pth2r, Slc26a8, Fam13a, Spred1, Kalrn, Actn2, Lama1, Rbis, Gbp2b, Ifit3, Ramp3, Baalc, Nav2,
Rgcc, Cenpw, Plk2, Lratd1, Cplx3, Camkk2, Atp10d, Trim59, Npas2, Rcor3, Tmem191, Etnppl, Fosl2, Rspo2, Txlng, Inpp4a, Pmch, Zdhhc22, Mri1, Jph4, Fbl, Brca1, Gfra2, Pde10a, Arc,
Lmo4, Ldhd, Rasgef1a, Lpl, Cpne5, Crh, Cbr3, Ppp1r3e, Dynll1, Doc2b, Dnajc21, Vipr1, Galnt9, Lcorl, Srf, Prickle1, Net1, Kif17, Smoc2, Spa17, Cyp46a1, Tmpo, Inka2, Nlk, Htr4,
Snx6, Pde1b, Pamr1, Zic5, Ptges3l, Plekhg1, Pdzd2, Meis1, Cx3cl1, Aldoc, B2m, Igfbp2, Atp2b1, Arg2, Rasgef1b, Usp18, Shmt2, Clec14a, Sorcs3, Nell2, Necab3, Cbln4, Hrh3, Npy1r, Shox2,
Khdrbs3, Rtn4rl2, Onecut2, Sema4a, Cntn6, Rgs12, C1ql2, Neu2, Bnip2, Ecel1, Guf1, Tamalin, Rasd1, Lypd6, Atp1a2, Ngef, Rarb, Pmepa1, Sdf2l1, Cracdl, Mab21l1, Egr3, Septin5, Mast3, Hpca,
Fgf11, Ccn2, Ociad2, Pak6, Cacng3, Trim9, Ido1, Spink8, Kctd1, Cckbr, Slc10a4, Rassf3, Rasgrp2, Vip, Fam20c, Kcnb1, B3galt2, Lhx2, Synpo2, Asl, Ttc14, Gfod1, Syt7, Foxp1, Glt8d2,
Pax6, Itih3, Tnfrsf25, Npnt, Serping1, Zic3, Arhgap33, Zmynd8, Rgs9, Rph3a, Snx12, Lrtm2, Garem1, Baz2b, Bex1, Susd2, Kcnn1, Pxn, Rnpep, Slc24a2, Baz1a, Kcns2, Lix1, Pde1c, Stat1,
Scaper, Rgs20, Arhgap25, Kcnma1, Rgs14, Enc1, Smpd3, Rprd1a, Tnnt1, Adarb2, Dsp, Homer2, Vxn, Sh3rf2, Cd2ap, Rwdd3, Rtn4r, Ssbp4, Nrn1, Fahd2a, Msn, Prxl2c, Slc18a2, Sertad1, Dclk1,
Chrm3, Syt17, Arhgef17, Adgrb2, Tyro3, Grm3, Crhbp, Rasd2, Wfs1, Nos1ap, Avpi1, Angpt1, Tacr3, Dusp7, Npas1, Hfe, Rdx, Bmp5, Elfn1, Xpa, Nab2, Fezf2, Nell1, Smc4, Neto1,
Hapln1, Foxp2, Chdh, Fmod, Tmem238, Otof, Eif2s2, Epop, Slc30a3, Lhfpl2, Ebf1, Prrg1, Marcks, Gpr83, Syndig1l, Baiap2, Ddn, Gp1bb, Dusp6, Anapc1, Prmt8, Spag5, Cbx4, Cpne4, Dnajb5,
Col5a1, Adra1b, Ifit1bl1, Camk2d, Tmem40, Lcmt2, Hmgn5, Ddr2, Ncor1, Slc7a3, Mbtps2, Hpgd, Slc6a3, Igfbp4, Dpf1, Gucy1a1, Trmt2b, Fam81a, Sstr2, Rapgef5, Rfc3, Sin3b, Ccl25, Col25a1, Jcad,
Nrgn, Prkcb, Tipin, Camk2a, Kcnk13, Gng7, Rskr, Stk26, Itpka, Lgals3bp, P4ha1, Noxred1, Rps20, Cux2, Wapl, Ctbp2, Cox6a2, Chn1, Rbbp6, Pitpnm2, Tcf7l2, R3hdm1, Cit, Pkp2, Pcdh8,
Nemp2, Bnip5, Dusp14, Mmp17, Klhl40, Ptk2b, Efhd2, Ranbp17, Dapk1, Ajap1, Pla2g4a, Otud7b, Bhlhe40, Zg16, Parp12, Ttc9b, Ighm, Wwc1, Rasgrp1, Tesc, Grm2, Yy2, Lypd1, Acot1, Nr4a1,
Npy, Mal, Sco2, Egr2, Abca1, Slc35d3, Homer1, Cacnb1, Nwd2, Npas4, Pard6g, Zfp28, Xrn2, Hs3st2, Trpc6, Igfbp5, Atf5, Sdr39u1, Sstr4, Adcy5, Oxt, Myo5b, Plcb1, Ggact, Fbxo44,
Cp, Adamts3, Rhoj, Polg2, Acvr1c, Inf2, Pde2a, Fat3, Myh7, Lzts3, Hif1a, Chst1, Pdp1, Cartpt, Lrrtm4, Setd3
